Organism: Homo sapiens
Source: Harmonizome dataset Tahoe Therapeutics Tahoe 100M Perturbation Atlas
Set type: drug perturbation
Association: gene-drug perturbation associations by differential expression of gene following drug perturbation
Measurement: gene expression by RNA-seq

Increased expression (100):
FTH1 AKAP12 VIM IGFBP3 CRIM1 ALCAM HSP90AA1 EEF2 EXT1 RPS2 TXNRD1 HSP90AB1 DSTN B2M KYNU PPP1R15A RNF213 PALLD LDHA TIPARP STAT1 ZSWIM6 SPTBN1 RACK1 NR3C1
TCIM PCBP2 EIF1 CA12 PLOD2 NFE2L2 BICC1 LOC102724023 NPM1 RPS17 RPS3 RPL26 RPS12 HERC4 MYADM PDLIM5 EIF2AK2 RPL12 DST MYOF HIVEP2 CP HNRNPA1 AHNAK2 SFTPA2
SP100 MYH9 SRRM2 TNS3 AKR1C3 IFI6 RBPMS PAPPA UACA CXCL5 LMO7 ZBTB20 DNAJA1 ATF3 POTEF RHCG RPL37A RPS8 DSPP LIMCH1 EIF4G2 AKAP13 MBNL1 ETS2 MAP7
RPS19 DUSP16 RPS7 ATF4 PALM2AKAP2 SET KRT7 BNIP3L SYNE2 TNFAIP2 CA8 ETNK1 AKR1C2 IFIT2 LPP PARP14 ZFP36L1 FAT1 MYO10 IFIT3 MYL6 ARHGAP42 TPI1 HDGF OPTN

Decreased expression (100):
SERPINE1, GAPDH, GRB10, USP3, SPAG9, HELZ, FNDC3B, EFNA5, ASPH, FLNB, ITGB1, PDE10A, FMNL2, PTPRJ, NDRG1, NFAT5, ANKRD11, HSPA5, IGFBP4, UBR5, KCTD9, MAML3, NAMPT, THSD4, PITPNC1,
PDE4D, ERO1A, RTN4, ARHGAP26, MCL1, GOLGA4, PTK2, BIRC6, USP34, MT1X, PTGS2, ECT2, ITGA2, VEZT, HIF1A, RIN2, KDM3A, ANXA2, DGKD, STC1, PTMA, MT2A, MDM2, PARD3, RAB1A,
SCD, ADAM17, PTPN12, GPCPD1, OGA, NBAS, TM9SF3, GPRC5A, MCTP1, SETD5, FGD6, WDR45B, RBPJ, MARCHF6, HNRNPA2B1, FBXO11, NPEPPS, AUTS2, SMURF2, PDE8A, WAC, DENND4C, UBA6, NUP58, ABTB3,
KCMF1, SLC38A2, TRPM7, PRKCA, NAV2, SEMA4B, CD55, NF1, SBF2, SRP54, CEP95, TBC1D22A, EGR1, PUM2, CNOT2, ARL5B, ATP13A3, ZFAND3, RBM39, KMT2E, HSP90B1, ACBD3, KMT2C, ZFAND6, SUCO

Set: RMC-6236_A549
RMC-6236 perturbation in A549 cell line (Tahoe Therapeutics)
